Organism: Homo sapiens
Source: Harmonizome dataset LINCS L1000 CMAP Signatures of Differentially Expressed Genes for Small Molecules
Set type: small molecule perturbation
Association: gene-small molecule associations by differential expression of gene following small molecule perturbation
Measurement: gene expression by L1000 assay

Increased expression (119):
FHL1, ISG20, ENPP1, TRIB1, TES, SOX9, CSTA, CADM1, KYNU, RPS4Y1, POSTN, SERINC5, PDGFRL, TMEM158, CD9, ARL4C, ISG15, TIPARP, ASPN, HLA-DQA1, IER3, IGFBP5, TFAP2A, DSP, TGFA,
CD52, AKAP12, SLC7A11, HOMER2, ADIRF, TPD52L1, KRT18, PHLDA1, OAS1, GREB1, SPOCK1, EPCAM, MSLN, PSAT1, TFF1, EGR3, CD55, MGP, CXCL11, ARHGAP29, TENM1, DDIT4, 1060P11.3, APOD, RGS5,
DCN, KCNJ16, INHBA, MAP2K3, CDKN1A, ASNS, NPY1R, SFRP4, SERPINA1, OMD, DUSP5, HTR2B, IRS2, NR4A1, KLF4, NT5E, WDR45, SGK1, TXNRD1, SELE, VEGFA, TRIM36, RNASET2, MX1, NR4A2,
TM4SF1, PRUNE2, DUSP4, PDGFD, FOSL1, NR4A3, PEG10, FHL2, COL1A2, RELB, CDH1, CALD1, GADD45A, CHAC1, NID1, CEBPB, DPYSL2, SLC38A2, LXN, AMIGO2, GNAS, OGN, JAG1, GULP1, TNFRSF21,
RETREG1, CD36, TUBB2A, MAFF, EGR2, H1-2, COL9A3, OPN3, TRIB3, LUM, THBS1, MAGEB2, PPOX, TLR4, VSNL1, ST6GALNAC5, SOX4, KCNK1, SLC7A5

Decreased expression (46):
CHI3L1, TNC, ANGPT1, ADH5, STOM, B3GNT1, C1orf54, MMP9, PRODH, TSPAN3, MRPS16, PPP2R5A, CLDN10, SORL1, HOXA10, MAPKAPK3, PLAGL1, S100A9, MMP12, RAB13, PPM1H, SYPL1, KIF20A, CHN1, TCN1,
GATA2, RRP1B, CD163, SPINK1, LY75, PRKD3, PSMD9, GMNN, RBP1, TOP2A, CKAP2, MECOM, CCNF, CA12, DEFB1, QPRT, SELENOP, IGFBP4, BIRC5, FGFR3, ATP5MJ

Gene set: BRD-K10705233_GW405833 hydrochloride_HT115_6.0_h_40.0_um
